Organism: Rattus norvegicus
Source: Enrichr library DrugMatrix
Set type: genes differentially expressed in rat or human cells and tissues after a compound
Resource: https://ntp.niehs.nih.gov/drugmatrix/

Up-regulated or higher (299):
Aadat, Abhd17c, Acta2, Acyp1, Adhfe1, Adora3, Afg3l2, Auh, Agxt2, Ahcy, Akr7a3, Aldh6a1, Ankrd10, Ankrd13c, Anpep, Anxa1, Arf4, Arl2bp, Arl8b, Atp2b1, Atp5f1a, Atp5f1c, Atp5mc1, Atp5mf, Atp5po,
Atp6v1f, Atrnl1, Bkgd, Bnip3l, Bri3, Bsg, C10h5orf15, C5h1orf210, Cand1, Ccn2, Cd63, Cdc50a, Cdh1, Cdipt, Cebpd, Cert1, Chpt1, Cib1, Cic, Cldn3, Clta, Cltc, Cmbl, Cnn3, Cnot10,
Cpeb4, Cpq, Crem, Cryab, Cth, Ctla2a, Ctsf, Ctsh, Cubn, Decr1, Defb1, Depp1, Dhx38, Diaph1, Dnaja2, Dnpep, Dohh, Dpm2, Dpp4, Dpys, Dusp11, Ece1, Echdc2, Egf, Ehhadh,
Eif3h, Eif5, Emc10, Erlin1, Esd, Ethe1, Etnk1, Ewsr1, Ezr, Fahd2a, Fam120a, Fbln5, Fbp1, Fbxw5, Fgf9, Fmo3, Fxyd2, Gc, Gclm, Ggh, Gk, Glod5, Glul, Glyatl2, Gpm6a,
Gsta2, H1f0, Hadh, Hadhb, Hdac6, Hdip1, Herpud1, HIAT1, Hmga2, Hmgb1, Hmgn1, Hnrnpk, Hnrnpm, Hsd17b10, Hspa8, Ifngr1, Ifrd1, Igfbp5, Immt, Ip6k1, Irak1, Irf2bpl, Irf7, Itgb1, Itm2c,
Itprid2, Ivns1abp, Kank1, Kdelr2, Khdc4, Khk, Kmo, Lamp1, Lamtor2, Ldha, Ldhal1, Lgals3, Lhpp, LOC103690178, LOC690109, Lrpprc, Lypla1, Lyz2, Maged2, Marchf6, Mfn2, Mgp, Mgst1, Mrpl28, Mrpl32,
Mrpl53, Mrps30, Mtmr6, Mxd4, Myh9, Nap1l4, Ndel1, Ndufb8, Ndufs2, Nek9, Nfe2l2, Nfib, Ninj1, Nit2, Nnt, Nop53, Nptn, Nudt4, Osgin1, Pacsin2, Pbld1, Pcbp1, Pcca, Pccb, Pdcd2,
Per1, Pfdn5, Pgk1, Pnrc1, Pnrc2, Popdc2, Ppfibp1, Ppp1ca, Ppp1cb, Ppp1r1a, Ppp1r36, Ppp2cb, Prdx1, Prkar1a, Psat1, Psmb4, Psme2, Ptcd3, Rab29, Rack1, Rarres2, Rbm39, Rbm8a, Rbp1, Retreg1,
Rexo2, Rfk, RGD1564906, Rida, Rin2, Ripk4, Rnaset2, Rnf19a, Rpl10, Rpl10a, Rpl12, Rpl32, Rpl35a, Rpl39, Rpl6, Rps11, Rps15, Rps17, Rps19, Rps3a, Rps5, Rps6, Rps7-ps20, Rpsa, S100a16,
S100a4, Sccpdh, Sdcbp, Sdf4, Sec23b, Selenof, Sephs2, Sft2d2, Skic8, Slc22a1, Slc25a30, Slc25a4, Slco1a8, Smtnl2, Snrpel1, Sod1, Sod2, Son, Spag9, Spp1, Spp2, Sptlc1, Srsf11, Srsf5, Sult1c2a,
Tagln, Tagln2, Tarbp2, Tardbp, Tceal9, Tfrc, Tgoln2, Thap3, Tm9sf2, Tmed10, Tmed9, Tmem150a, Tmem176a, Tmem252, Tmem50a, Tns1, Tomm20, Trak1, Trappc2, Trir, Tsc22d3, Tsen34, Tspan12, Tspan3, Txnip,
Uba2, Ube2b, Ubl3, Ubr5, Ugdh, UGT1A6, Umod, Uqcrc2, Uqcrh, Use1, Uty, Vegfa, Wdr1, Wdr13, Wsb2, Xpo1, Xylb, Ybx3, Yipf5, Ywhae, Ywhah, Zc3h15-ps3, Zfp36l1, Zfyve21

Down-regulated or lower (301):
Abhd14b Acadm Acp2 Acsm2 Acy1 Add3 Adss2 Agpat1 Ak3 Ak4 Alb Amfr Anapc15 Apoa1 Apoc1 Apoe Araf Arhgap8 Arpin Asic3 Aspa Atad3a Atp1b1 Atp5mc2 Atp5mc3
Atp5pb Atp6v0b Atp6v0e2 Atp6v1c1 Baat Babam1 Babam2 Bach1 Banf1 Brd2 Btbd2 Btf3 C18h18orf32 C1qbp Calml4 Camk2n1 Capn15 Cbx6 Ccng1 Cdc42 Ces1c Cfl1 Chst10 Ciapin1 Cisd1
Cisd3 Clcn1 Cltrn Cmc1 Cndp1 Cnpy3 Coa5 Comt Cops9 Copz1 Cotl1 Cox14 Cox7b Cpne3 Crtap Csde1 Cstb Ctdsp1 Cxxc5 Cycs Dao Dapk1 Dctn5 Dcxr Ddx6
Degs1 Dgkg Dio1 Dmac1 Dnajc15 Dpp7 Dram2 Dusp2 Echs1 Eef1b2 Eif3g Elovl1 Epcam Eps8 Erp29 Espn Faap24 Fabp1 Fbxo9 Fcf1 Folr1 Fos Fth1 Fuom Furin
G0s2 Gabarap Gadd45gip1 Galnt11 Gapvd1 Gatm Gldc Glmp Gng13 Golga7 Gpx3 Grn Gsta3 Gstp1 Gstt3 Guk1 Hand1 Hao2 Hbs1l Hcfc1r1 Hexa Higd2a Hoga1 Hp Hpn
Hsbp1 Hspe1 Iah1 Ibsp Id2 Id3 Idh3g Igsf11 Ipo7 Isg20l1 Jade1 Jun Kansl2 Kcna2 Kctd6 Kiaa1191 Kmt2b Lactb2 Lage3 Lamtor1 Lamtor4 Ldhd LOC302085 LOC685548 Lrba
Lrp2 Lrpap1 Ltbp4 Maf Mag Manba Mbd3 Med25 Mgat3 Mgll Micos10 Mllt6 Mob1a Mpc1 Mpp1 Mrfap1 Mrpl15 Mrpl17 Mrpl18 Mrpl41 Mrpl45 Mrps16 Mrps24 Mrps5 Msrb1
Napa Nat8f3 Ncln Ndufa3 Ndufa5 Ndufaf8 Ndufb10 Ndufb11 Ndufb5 Ndufb7 Ndufs7 Nek7 Nit1 Nlgn2 Nptxr Nr2f2 Nr2f6 Nrep Pabir1 Pacc1 Pah Pan3 Papss1 Pck1 Pdk2
Pecr Perp Pfdn1 Pgap6 Pgp Pgrmc1 Phpt1 Pkig Pklr Plac8 Plau Pld2 Plpp3 Pmm2 Pnpt1 Polr2c Ppp2r1b Prdx2 Prelid1 Prmt2ip Prodh2 Prpsap2 Psma6 Psmb3 Psmb7
Ptgds Ptprj Pts Pyroxd2 Rab11b Rai14 Ran Rbbp7 Rbpms2 Rere RGD1561181 Rhot1 Rps20 Rrp7a RT1-Da S100a1 Samm50 Sar1b Sc5d Scn4a Scnm1 Sdhb Sec31a Selenbp1 Selenop
Serpina3c Sert1 Slc16a1 Slc17a5 Slc22a2 Slc22a5 Slc25a10 Slc29a3 Slc3a1 Slc4a4 Slc6a18 Slc7a7 Slpi Smad5 Smagp Smco4 Sms Snw1 Spcs3 Sptbn1 Src St3gal6 Sumo3 Taldo1 Tcp1
Thnsl2 Timm17a Timm21 Tmbim6 Tmed2 Tmem126a Tmem14c Tmem256 Tmem50b Tomm22 Tpm4 Tpt1 Trnt1 Tst Txn1 Uap1l1 Ube2f Usp5 Uxt Vdac2 Vps25 Vps29 Wdfy1 Wdr83os Wfdc2
Zfp36

Gene set: Loxoprofen-18 mg/kg in Corn Oil-Rat-Kidney-3d
